# Comparison Level Different Tissues GSE81842 3

Organism: Mus musculus
Source: Enrichr library RNAseq Automatic GEO Signatures Mouse
Set type: genes differentially expressed between conditions of a GEO RNA-seq study

Up-regulated or higher (249):
Abca8a, Abcb1a, Abcc5, Adam8, Adamts1, Adgre1, Adgre5, Adh1, Adora2b, Aebp1, Aff4, AIM1, Akr1c18, Alox5ap, Antxr2, Anxa1, Anxa11, Anxa2, Anxa5, Anxa8, Arhgef10l, Atf3, Atp1a1, Atp2b1, Atp6v0d1,
AU021092, Bag3, Bgn, Bhlhe40, C1s1, C3ar1, C5ar1, Capg, Capn2, Carhsp1, Casp4, Cav1, Cavin1, Ccl11, Ccl3, Ccl6, Ccl9, Ccrl2, Cd200r4, Cd274, Cd33, Cd84, Cd9, Cdkn1a, Cemip,
Cish, Cldn23, Clec4e, Cma1, Cmip, Cpeb4, Crip1, Crip2, Csf2, Ctsd, Cxcl2, Cyp11a1, Cyp4f18, Cystm1, Cytip, Dcn, Ddah1, Ddr2, Degs1, Dnah3, Dok3, Dpep1, Dpep2, Dusp16, Dusp3,
Ecm1, Ehd1, Ehd2, Emilin2, Emp1, Ephb4, Ero1a, Errfi1, Ezr, Fabp4, Fbln2, Fgd6, Flnb, Flrt3, Fnip1, Fosl2, Ftl1, Ftl1-ps1, Furin, Fxyd4, G430049J08Rik, Galnt18, Garin4, Gas7, Gja4,
GM14548, Gm15931, Gpat3, Gpihbp1, Gpnmb, Gpx3, Gsn, Gzmb, H2bc4, Hao1, Hba-a1, Hdc, Hilpda, Hmox1, Hs3st1, Id1, Ier3, Igfbp7, Il1b, Il1rl1, Il2ra, Il33, Il4, Il6, Inmt,
Irak3, Irs2, Itgb2, Ivl, Kdm6b, Klf3, Klf6, Klf7, Lasp1, Lgals3, Lif, Lilra6, Lilrb4a, Lilrb4b, Lipa, Litaf, Lmna, Lpl, Lrp12, Lrrfip1, Lrrfip2, Mall, Map2k3, Map3k8, Marco,
Metrnl, Mindy1, Mmp19, Mmrn2, Ms4a8a, Mxd1, Nabp1, Nepn, Nfkbia, Nfkbiz, Nlrp3, Ear2, Nr4a1, Tec, Nupr1, Osgin1, Osm, P2rx1, P2ry10b, Pak5, Pcdh19, Pdlim7, Pdpn, Phlda1, Pilrb1,
Pilrb2, Pira13, Pira2, Plat, Plaur, Pld3, Plec, Plek, Plin2, Plxdc2, Ppp1r12a, Prr13, Ptafr, Ptges, Qsox1, Rab20, Rhbdf2, Rhoc, Rhof, Rhoj, Rnase4, Rnf115, RP23-145I16.3, RP24-560O24.2, S100a10,
S100a16, S100a6, Cd36, Serpinb2, Serpinb6a, Serpine1, Serping1, Sertad1, Sgk1, Sgms1, Sh3tc1, Sidt2, Slc11a1, Slc16a3, Slc18a2, Slc2a6, Slc6a6, Slpi, Sned1, Socs2, Sparc, Sparcl1, Sqstm1, Srgn, St3gal1,
St7, Stc1, Ston2, Sult6b2, Syk, Tcp11l2, Tgm1, Tgm2, Thbs1, Tlr2, Tmem51, Tnfaip6, Tnxb, Tppp3, Traf1, Trem1, Trim38, Tubb6, Upp1, Vasp, Vim, Vmn2r26, Zfand2a, Zfp948

Down-regulated or lower (250):
9030619P08Rik, Ccr9, Adgrg5, Adgrl4, Afap1l1, Aff3, Aldh1b1, Amigo1, Apex1, Apol7c, B4galt4, BC035044, Bcl11a, Bex6, Bid, Blk, Cacnb3, Calhm2, Ccl24, Ccnf, Cd163, Cd19, Cd209e, Cd27, Cd3e,
Cd4, Cd5, Cd6, Cd7, Cd79b, Cdc23, Cdca7, Ciita, Cox6a2, Cpq, Ctnnd2, Ctr9, Ctse, Cxcr4, Cxcr6, Cyp7b1, Dctd, Derl3, Dglucy, Dnase1l3, Dntt, Dpp4, Exo1, Fgd2, Flt3,
Gatm, Gbp3, Gcg, Gfra1, Gm12250, Gpr171, Gpr18, Gpr183, Gprin3, Gria3, Gzmk, H2-DMb1, H2-DMb2, I830077J02Rik, Ifi203, Ifi205, Ifi211, Ifit1bl1, Ifit2, Igha, Ighd, Ighg1, Ighg2c, Ighg3, Ighm,
Ighv1-12, Ighv1-15, Ighv1-18, Ighv1-19, Ighv1-39, Ighv1-52, Ighv1-53, Ighv1-55, Ighv1-58, Ighv1-62-2, Ighv1-62-3, Ighv1-64, Ighv1-69, Ighv1-72, Ighv1-74, Ighv1-76, Ighv1-80, Ighv1-81, Ighv1-82, Ighv1-85, Ighv1-9, Ighv10-1, Ighv10-3, Ighv11-2, Ighv12-3,
Ighv14-1, Ighv14-3, Ighv14-4, Ighv2-2, Ighv2-3, Ighv2-9-1, Ighv3-6, Ighv3-8, Ighv4-1, Ighv5-15, Ighv5-17, Ighv5-4, Ighv5-6, Ighv5-9, Ighv5-9-1, Ighv6-3, Ighv6-6, Ighv7-1, Ighv7-3, Ighv7-4, Ighv8-5, Ighv9-2, Ighv9-3, Igkc, Igkv1-110,
Igkv1-117, Igkv1-135, Igkv10-96, Igkv12-44, Igkv12-89, Igkv12-98, Igkv13-84, Igkv13-85, Igkv14-111, Igkv14-126, Igkv14-130, Igkv15-103, Igkv16-104, Igkv17-121, Igkv19-93, Igkv2-109, Igkv3-1, Igkv3-2, Igkv3-4, Igkv3-5, Igkv4-50, Igkv4-57, Igkv4-57-1, Igkv4-59, Igkv4-61,
Igkv4-63, Igkv4-70, Igkv4-72, Igkv4-74, Igkv5-39, Igkv5-43, Igkv6-15, Igkv6-17, Igkv6-20, Igkv6-23, Igkv8-16, Igkv8-21, Igkv8-24, Igkv8-27, Igkv8-28, Igkv8-30, Igkv9-124, Iglc1, Iglc2, Iglc3, Iglv1, Iglv2, Iglv3, Ikzf3, Il12a,
Il21, Il21r, Irf8, Izumo1r, Jchain, Kcnip3, Klrd1, Klrk1, Kmo, Lax1, Lck, Ly6d, Ly86, Macroh2a1, Mgl2, Mn1, Mndal, Mpl, Ms4a4b, Ms4a4c, Ms4a6b, Mzb1, Nemp2, Nlrc5, Nmral1,
Ociad2, Pacc1, Parp8, Ppat, Prtn3, Psmb9, Pwp2, Rab17, Rasgrp3, Rfwd3, RP23-92D22.3, Rtn4rl1, Samd3, Scd2, Siglech, Slamf6, Slamf8, Slc29a3, Slc39a10, Sox4, Speer1a, St8sia1, Stat1, Sting1, Tcf4,
Tet1, Themis, Thsd1, Tifab, Timd4, Tlr11, Tlr12, Tmem229b, Tmem268, Tnfrsf13c, Trac, Trav9-1, Trbc1, Trbc2, Trbv12-1, Trbv15, Trbv17, Trbv19, Trim30a, Ubash3a, Upk1b, Zfp141, Zfp521, Zfp563, Zfp961

Study: GSE81842
